# HIF1A (DataSet_01_348)

Organism: Homo sapiens
Source: KnockTF
Method: differential expression after knockdown or knockout of a transcription factor or cofactor; direction is not given

Most changed genes, in the source's order (500):
SLC5A8, KISS1R, TMPRSS11B, BHLHE41, CGA, ASZ1, ERP27, FAM153CP, ARHGAP20, SAMSN1, CA12, ENTPD3, ANKRD37, TMEM220, PFKFB1, ENO2, CFAP96, SULF1, LINGO3, LPAR6, LOX, SOX11, NALF1, HIF1A, FAM162A,
SLC2A2, SLC43A2, OR52K1, STYK1, KHK, BIK, PON1, SLC8A2, HOXA13, PFKFB4, KCNJ16, PARM1, LGALS8, SNORD114-8, GAL3ST3, PRICKLE1, BNIP3, LEF1, ETV5, PLSCR4, CAPSL, DIPK2A, PLXNB3, C10orf105, PADI1,
ETS1, GPR160, INSIG2, ACTC1, SNORD114-10, GRAMD2A, ZP1, TRIML2, FIBIN, HOXA4, ANG, PEX5L, CPLX4, TMEM229B, CA13, ADAMTS9, ZNRF1, B3GNT4, OR10T2, HRNR, SALL1, NPPB, NFATC4, CEACAM21, CNTN2,
OSR1, HTR3E, CA9, TLR8, CARD18, SLC6A9, IRF6, NOS2, SAMTOR, NTF4, TPRG1, BTBD17, PCDHA12, SPINK9, E2F5, CCDC160, KRTAP5-8, KCTD11, CDH7, MIR646HG, PXDNL, FAM151B, SERPINB10, REEP1, SLCO2B1,
ABCB6, GBE1, LUZP2, ZBBX, LOC154761, GYS1, CLEC4E, HOXC13, ANKZF1, TNFRSF10C, PGCKA1, OR5H2, OR2M2, CALD1, FAM110C, POFUT4, KRT84, TNFAIP3, ALDOC, PDK1, MUC1, ST3GAL5, FHIP1B, VSTM2L, RORA,
DKFZp451B082, E2F2, EGF, ACBD5, RNASE4, SNORD114-5, DLGAP2, EGLN1, FAM153B, ANKRD34C, RASSF9, OR8G1, PFKFB3, CCND2, CRYGB, EFEMP2, PRKAA2, GNAO1-AS1, LINC02880, FAM170A, CALB1, CRYBB2, SLC36A2, CFAP100, FOXD1,
MEGF9, MYRIP, CNIH3, RHOU, SLC25A31, HERC3, ABCA17P, MEGF10, OR2S2, PNCK, ASPA, OR10J1, HSD11B1, RASSF4, IGFBP3, SIGLEC6, MESP1, SH2D3C, LMO3, ZNF280B, HK2, CXCL13, AMPD3, TMC5, BIRC7,
LGI1, DBX2, PPP1R3C, CD1E, SPARC, SNAPC1, EFNA3, GSDMC, STBD1, SOX18, SOAT2, EXD1, AP2B1, HESX1, UCA1, TRIM64, LPIN3, IFNG, UAP1L1, CCDC198, ARFGEF3, PPP2R2C, GSTM2P1, HSD17B13, BEND5,
SLC28A3, CAP2, DIO1, GALR1, APLF, CLC, ELOA2, GLRX, STXBP6, TMEM26, ARLN, COXFA4L2, MYOC, PPT1, IGSF21, NEUROD6, TMEM150C, ARHGDIB, DEFB135, HTR1D, INSIG1, TMEM47, NR2F6, SLC6A8, MATCAP1,
RDH10, FAM3B, BCL10, NID1, TMEM169, NIPAL2, SLC35E1, PPARGC1A, SPIC, ADAMTS18, RAP2B, KCNMB2, DTL, RNASE8, GAL3ST1, SLC25A22, CCNE2, MSX1, PI15, TAS2R41, SLC2A3, FOXD3, TLR1, CLN8, LRRC8C-DT,
AK2, HYMAI, LOC148696, STARD8, GANC, C9orf43, SPATA31H1, CASQ1, DOK3, ITGB2, SMTNL2, DNAJA4, CHSY1, SLAMF1, HDAC3, UGT3A2, JAM3, C16orf78, RNASE10, IL19, ROR1, TRIM71, PER1, LINC02878, SCN4A,
SLC67A1-AS, PLEKHG7, SRRM4, SLC2A14, LRRC20, LOC100126784, CFAP251, GRP, SCNN1G, MYO1B, LINC02249, ADCY3, CD163, PSG3, FABP2, PPME1, SYNPR, GLP1R, P4HA1, GDF10, SESN3, PNRC1, PRNT, TOX3, DNER,
RFPL2, NPY6RP, PDILT, TBR1, KCTD4, PPP1R3G, PPP1R16A, GPRC5B, AFG2A, MGP, SYDE1, ERO1A, THEMIS, SGIP1, UCMA, APOLD1, MS4A12, SYT12, TMEM45A, VANGL2, ZNF367, TMEM132E, INS-IGF2, SHISA2, LRP8,
SPRY1, STAC, CDH17, TEDDM1, CIMAP1C, DOC2A, UBE2QL1, B4GALT6, CCKAR, PRICKLE2, RASGEF1B, HEYL, SAMD7, HHLA2, AP4S1, TMEM145, ARPP21, TMTC4, HDHD5, FABP12, KLRC3, IPO5, AP3B2, PTTG1IP, EIF3IP1,
TUBG1, ITGA9, CD40LG, GJA5, DEPP1, UBE2E1, KLF8, ESCO1, ID3, MYCN, GADD45A, SPATA12, UBTD2, LOC100288748, DNAAF8, ADORA3, IDI2-AS1, RBPJ, PAK5, NKAPL, KRT85, H4C8, TM4SF19, SNX10, SYTL2,
ZNF680, SPATA18, MYO3B, TMEM198, VNN1, GSX2, PCNAP1, HAO1, PIP, FOSL1, OXNAD1, CAPN11, SYT10, TMEM45B, DPP10, SCG3, BCHE, MT1X, VWC2, CA2, PEAR1, TUBGCP2, CYBB, GALNT8, TP53BP2,
PGK1, ATP8B4, PAK6-AS1, KRT6A, POU2AF1, GALNT6, FCGR3A, B3GALT1, ANGPTL4, RSBN1, IQUB, HOXB13, PDK3, HLA-DQA2, NR1H4, NUDT18, CLEC4C, PYGB, LPAR5, FAM149A, SGCG, FGF11, CRB2, FHIP1A, A4GALT,
SLC46A3, DPP4, NCAPD3, HAS2, IPMK, ZNF117, RTL5, ABCA1, ANXA4, PLEK, AKAP19, C5orf58, CIAO2B, IGF2BP2, FBXO42, SOX8, STEAP4, IL6R, WDR54, SLC22A6, SIPA1L3, SLC13A5, KCNB1, CKM, OAZ1,
NR1I2, RFX6, MIR155HG, GPRC5A, OR52K2, TLR10, WSB1, ELAVL2, FCGBP, SNORD114-13, SRL, SPARCL1, KRTAP1-1, EHD3, SLC30A8, OR5K4, RCAN1, OVCH2, GUCY2D, PCDHAC2, GLI1, ZDHHC17, ERMAP, CFAP90, FBXO40,
TK2, GC, SLC12A6, PRKD1, PPP1R1B, NAB2, HOXD13, PHYHIPL, NAMPT, AGXT2, SIT1, ECSCR, FEZ1, FSD2, CMKLR2, S1PR5, CXCL9, OTX2, MLANA, SERPINA5, ABCC3, ARSJ, SOCS2, OTP, C10orf62
